Set: CPC006 SW948 6H-BRD-K52075040-44.4
Species: Homo sapiens
Database: Enrichr library LINCS L1000 Chem Pert
Set type: genes differentially expressed after treatment with a drug or compound
Resource: https://clue.io/

Up-regulated or higher (79):
- AASS (aminoadipate-semialdehyde synthase)
- ADH5 (alcohol dehydrogenase 5 (class III), chi polypeptide)
- AKAP8L (A-kinase anchoring protein 8 like)
- AKAP9 (A-kinase anchoring protein 9)
- ANKRA2 (ankyrin repeat family A member 2)
- ANKRD12 (ankyrin repeat domain 12)
- AP1M2 (adaptor related protein complex 1 subunit mu 2)
- APOE (apolipoprotein E)
- ARHGEF3 (Rho guanine nucleotide exchange factor 3)
- ARL2BP (ARF like GTPase 2 binding protein)
- ASB4 (ankyrin repeat and SOCS box containing 4)
- ASRGL1 (asparaginase and isoaspartyl peptidase 1)
- ASXL2 (ASXL transcriptional regulator 2)
- ATG9A (autophagy related 9A)
- BGN (biglycan)
- C11orf71 (chromosome 11 open reading frame 71)
- C2CD5 (C2 calcium dependent domain containing 5)
- CAPZA2 (capping actin protein of muscle Z-line subunit alpha 2)
- CCND1 (cyclin D1)
- CD81 (CD81 molecule)
- CD93 (CD93 molecule)
- CDC40 (cell division cycle 40)
- CDHR1 (cadherin related family member 1)
- CLEC16A (C-type lectin domain containing 16A)
- CLN3 (CLN3 lysosomal/endosomal transmembrane protein, battenin)
- COL11A1 (collagen type XI alpha 1 chain)
- COPZ2 (coat protein complex I subunit zeta 2)
- CREB3L1 (cAMP responsive element binding protein 3 like 1)
- DICER1 (dicer 1, ribonuclease III)
- DNAI2 (dynein axonemal intermediate chain 2)
- DNASE1L1 (deoxyribonuclease 1 like 1)
- DTNA (dystrobrevin alpha)
- EDEM3 (ER degradation enhancing alpha-mannosidase like protein 3)
- EP300 (EP300 lysine acetyltransferase)
- ERG (ETS transcription factor ERG)
- ERLIN1 (ER lipid raft associated 1)
- FNDC4 (fibronectin type III domain containing 4)
- GJB3 (gap junction protein beta 3)
- GLP2R (glucagon like peptide 2 receptor)
- HAVCR1 (hepatitis A virus cellular receptor 1)
- HEBP1 (heme binding protein 1)
- HEMK1 (HemK methyltransferase 1, mitochondrial release factors N(5)-glutamine)
- HLF (HLF transcription factor, PAR bZIP family member)
- HLTF (helicase like transcription factor)
- HSP90B1 (heat shock protein 90 beta family member 1)
- HSPA1L (heat shock protein family A (Hsp70) member 1 like)
- IL21R (interleukin 21 receptor)
- IMPG1 (interphotoreceptor matrix proteoglycan 1)
- INVS (inversin)
- ISYNA1 (inositol-3-phosphate synthase 1)
- ITIH4 (inter-alpha-trypsin inhibitor heavy chain 4)
- KHSRP (KH-type splicing regulatory protein)
- LOXL1 (lysyl oxidase like 1)
- LST1 (leukocyte specific transcript 1)
- LYRM1 (LYR motif containing 1)
- MELK (maternal embryonic leucine zipper kinase)
- MTMR1 (myotubularin related protein 1)
- NOX4 (NADPH oxidase 4)
- NUP214 (nucleoporin 214)
- OGT (O-linked N-acetylglucosamine (GlcNAc) transferase)
- PDLIM4 (PDZ and LIM domain 4)
- PLCE1 (phospholipase C epsilon 1)
- POLD4 (DNA polymerase delta 4, accessory subunit)
- PPFIBP2 (PPFIB scaffold protein 2)
- PPIA (peptidylprolyl isomerase A)
- PRCP (prolylcarboxypeptidase)
- PTK2B (protein tyrosine kinase 2 beta)
- PTPN21 (protein tyrosine phosphatase non-receptor type 21)
- RBMX (RNA binding motif protein X-linked)
- REEP5 (receptor accessory protein 5)
- RITA1 (RBPJ interacting and tubulin associated 1)
- RNF34 (ring finger protein 34)
- SH3BP5 (SH3 domain binding protein 5)
- SNCA (synuclein alpha)
- SZRD1 (SUZ RNA binding domain containing 1)
- TCERG1 (transcription elongation regulator 1)
- TMEM258 (transmembrane protein 258)
- UTP14A (UTP14A small subunit processome component)
- XYLB (xylulokinase)

Down-regulated or lower (75):
- ABHD2 (abhydrolase domain containing 2, acylglycerol lipase)
- ACHE (acetylcholinesterase (Yt blood group))
- ADGRE5 (adhesion G protein-coupled receptor E5)
- ADM (adrenomedullin)
- AGO2 (argonaute RISC catalytic component 2)
- AGPAT1 (1-acylglycerol-3-phosphate O-acyltransferase 1)
- AKR1C1 (aldo-keto reductase family 1 member C1)
- AKT1 (AKT serine/threonine kinase 1)
- AP3S2 (adaptor related protein complex 3 subunit sigma 2)
- AQP1 (aquaporin 1 (Colton blood group))
- ARID5B (AT-rich interaction domain 5B)
- ARSD (arylsulfatase D)
- ASCL1 (achaete-scute family bHLH transcription factor 1)
- ASGR2 (asialoglycoprotein receptor 2)
- ASPH (aspartate beta-hydroxylase)
- ATP6V1D (ATPase H+ transporting V1 subunit D)
- ATXN10 (ataxin 10)
- ATXN7L1 (ataxin 7 like 1)
- BAD (BCL2 associated agonist of cell death)
- BCAT1 (branched chain amino acid transaminase 1)
- BCL7A (BAF chromatin remodeling complex subunit BCL7A)
- BZW1 (basic leucine zipper and W2 domains 1)
- CAMLG (calcium modulating ligand)
- CD36 (CD36 molecule (CD36 blood group))
- CD3E (CD3 epsilon subunit of T-cell receptor complex)
- CDC14B (cell division cycle 14B)
- CDKN2D (cyclin dependent kinase inhibitor 2D)
- CHI3L1 (chitinase 3 like 1)
- CHIC2 (cysteine rich hydrophobic domain 2)
- CMPK1 (cytidine/uridine monophosphate kinase 1)
- CNOT6 (CCR4-NOT transcription complex subunit 6)
- COPB2 (coat protein complex I subunit beta 2)
- CPNE3 (copine 3)
- CPSF7 (cleavage and polyadenylation specific factor 7)
- CRB1 (crumbs cell polarity complex component 1)
- CRIPT (CXXC repeat containing interactor of PDZ3 domain)
- CTRB2 (chymotrypsinogen B2)
- CYFIP2 (cytoplasmic FMR1 interacting protein 2)
- DAXX (death domain associated protein)
- DLGAP1 (DLG associated protein 1)
- DOCK9 (dedicator of cytokinesis 9)
- DSN1 (DSN1 component of MIS12 kinetochore complex)
- EAF2 (ELL associated factor 2)
- EED (embryonic ectoderm development)
- EMC7 (ER membrane protein complex subunit 7)
- EPHX2 (epoxide hydrolase 2)
- ERLIN1 (ER lipid raft associated 1)
- ETF1 (eukaryotic translation termination factor 1)
- GFPT1 (glutamine--fructose-6-phosphate transaminase 1)
- GPAA1 (glycosylphosphatidylinositol anchor attachment 1)
- GTF2H2B (general transcription factor IIH subunit 2B (pseudogene))
- GTF2IRD1 (GTF2I repeat domain containing 1)
- GTF3A (general transcription factor IIIA)
- HGF (hepatocyte growth factor)
- HOOK1 (hook microtubule tethering protein 1)
- IDH2 (isocitrate dehydrogenase (NADP(+)) 2)
- IER3 (immediate early response 3)
- IGFBP1 (insulin like growth factor binding protein 1)
- IQGAP1 (IQ motif containing GTPase activating protein 1)
- KIT (KIT proto-oncogene, receptor tyrosine kinase)
- LDHC (lactate dehydrogenase C)
- LHCGR (luteinizing hormone/choriogonadotropin receptor)
- NR4A2 (nuclear receptor subfamily 4 group A member 2)
- NRAS (NRAS proto-oncogene, GTPase)
- OGFOD3 (2-oxoglutarate and iron dependent oxygenase domain containing 3)
- PHKB (phosphorylase kinase regulatory subunit beta)
- PLXND1 (plexin D1)
- POP4 (POP4 ribonuclease P/MRP subunit)
- PPP1R14B (protein phosphatase 1 regulatory inhibitor subunit 14B)
- PPP2R5D (protein phosphatase 2 regulatory subunit B'delta)
- PRKACA (protein kinase cAMP-activated catalytic subunit alpha)
- SGF29 (SAGA complex associated factor 29)
- STAT5B (signal transducer and activator of transcription 5B)
- YRDC (yrdC N6-threonylcarbamoyltransferase domain containing)
- ZMYM2 (zinc finger MYM-type containing 2)
